# GSE199660 1 V 2 SECRETIN MOUSE

Organism: Mus musculus
Source: Enrichr library RummaGEO DrugPerturbations 2025
Set type: genes differentially expressed after treatment with a drug or compound
Resource: https://rummageo.com/

Up-regulated or higher (139):
- Cds1 (CDP-diacylglycerol synthase 1)
- Lmna (lamin A)
- Macf1 (microtubule-actin crosslinking factor 1)
- Tmem209 (transmembrane protein 209)
- Dkc1 (dyskeratosis congenita 1, dyskerin)
- Gadd45a (growth arrest and DNA-damage-inducible 45 alpha)
- Zfp91 (zinc finger protein 91)
- Kcng4 (potassium voltage-gated channel, subfamily G, member 4)
- Mnmip1 (manchette microtubule inner protein 1)
- Cys1 (cystin 1)
- Dhx33 (DEAH-box helicase 33)
- Atf5 (activating transcription factor 5)
- Isyna1 (myo-inositol 1-phosphate synthase A1)
- Cimip3 (ciliary microtubule inner protein 3)
- Gatad2a (GATA zinc finger domain containing 2A)
- Serpina12 (serine (or cysteine) peptidase inhibitor, clade A (alpha-1 antiproteinase, antitrypsin), member 12)
- Tut1 (terminal uridylyl transferase 1, U6 snRNA-specific)
- Otp (orthopedia homeobox)
- Tas1r3 (taste receptor, type 1, member 3)
- Cd7 (CD7 antigen)
- Tom1 (target of myb1 trafficking protein)
- Rxfp3 (relaxin family peptide receptor 3)
- Plxdc1 (plexin domain containing 1)
- Mtf1 (metal response element binding transcription factor 1)
- Lsamp (limbic system-associated membrane protein)
- Krt7 (keratin 7)
- Krt80 (keratin 80)
- Top3b (topoisomerase (DNA) III beta)
- Wdr59 (WD repeat domain 59)
- Myc (Myc proto-oncogene, bHLH transcription factor)
- Atf7ip (activating transcription factor 7 interacting protein)
- Bnipl (BCL2/adenovirus E1B 19kD interacting protein like)
- Spink5 (serine peptidase inhibitor, Kazal type 5)
- Gid4 (GID complex subunit 4, VID24 homolog)
- Pcolce2 (procollagen C-endopeptidase enhancer 2)
- Mrm1 (mitochondrial rRNA methyltransferase 1)
- Mink1 (misshapen-like kinase 1 (zebrafish))
- Lpar2 (lysophosphatidic acid receptor 2)
- Rnf181 (ring finger protein 181)
- F2rl1 (F2R like trypsin receptor 1)
- Tbkbp1 (TBK1 binding protein 1)
- Chrnb3 (cholinergic receptor, nicotinic, beta polypeptide 3)
- Cers1 (ceramide synthase 1)
- Adora2a (adenosine A2a receptor)
- Cops3 (COP9 signalosome subunit 3)
- Tmem69 (transmembrane protein 69)
- Mrps2 (mitochondrial ribosomal protein S2)
- Pomk (protein-O-mannose kinase)
- Cmtm3 (CKLF-like MARVEL transmembrane domain containing 3)
- Myo19 (myosin XIX)
- Anxa7 (annexin A7)
- Utp20 (UTP20 small subunit processome component)
- Rasl10a (RAS-like, family 10, member A)
- Fam219b (family with sequence similarity 219, member B)
- Cidec (cell death-inducing DFFA-like effector c)
- Kcnj1 (potassium inwardly-rectifying channel, subfamily J, member 1)
- Slc4a2 (solute carrier family 4 (anion exchanger), member 2)
- Chd5 (chromodomain helicase DNA binding protein 5)
- Hapstr1 (HUWE1 associated protein modifying stress responses)
- Heyl (hairy/enhancer-of-split related with YRPW motif-like)
- Tulp4 (TUB like protein 4)
- Igdcc3 (immunoglobulin superfamily, DCC subclass, member 3)
- ZNF317
- Ptprf (protein tyrosine phosphatase receptor type F)
- Plbd1 (phospholipase B domain containing 1)
- Eci1 (enoyl-Coenzyme A delta isomerase 1)
- Rin1 (Ras and Rab interactor 1)
- Trub2 (TruB pseudouridine (psi) synthase family member 2)
- Rfx7 (regulatory factor X, 7)
- Snapc4 (small nuclear RNA activating complex, polypeptide 4)
- Gpr137 (G protein-coupled receptor 137)
- Rtkn (rhotekin)
- Spock2 (sparc/osteonectin, cwcv and kazal-like domains proteoglycan 2)
- Rab32 (RAB32, member RAS oncogene family)
- Pex12 (peroxisomal biogenesis factor 12)
- Ncdn (neurochondrin)
- Zfp322a (zinc finger protein 322A)
- Mbtd1 (mbt domain containing 1)
- Grk5 (G protein-coupled receptor kinase 5)
- Csnk1g1 (casein kinase 1, gamma 1)
- Amz1 (archaelysin family metallopeptidase 1)
- Mtch2 (mitochondrial carrier 2)
- Ccdc116 (coiled-coil domain containing 116)
- Surf6 (surfeit gene 6)
- Clcn5 (chloride channel, voltage-sensitive 5)
- Cnih2 (cornichon family AMPA receptor auxiliary protein 2)
- Pgs1 (phosphatidylglycerophosphate synthase 1)
- Pop1 (processing of precursor 1, ribonuclease P/MRP family, (S. cerevisiae))
- Katnip (katanin interacting protein)
- Sdr39u1 (short chain dehydrogenase/reductase family 39U, member 1)
- Tlcd1 (TLC domain containing 1)
- Arhgdig (Rho GDP dissociation inhibitor gamma)
- Fbf1 (Fas binding factor 1)
- Tgm6 (transglutaminase 6)
- Vps53 (VPS53 GARP complex subunit)
- Msi2 (musashi RNA-binding protein 2)
- Mettl21a (methyltransferase 21A, HSPA lysine)
- Acap3 (ArfGAP with coiled-coil, ankyrin repeat and PH domains 3)
- Mark2 (MAP/microtubule affinity regulating kinase 2)
- Ell (elongation factor RNA polymerase II)
- Eps8 (EGFR pathway substrate 8)
- Zfp704 (zinc finger protein 704)
- Inhbb (inhibin beta-B)
- Cd207 (CD207 antigen)
- Dbh (dopamine beta hydroxylase)
- Ints5 (integrator complex subunit 5)
- Ppef1 (protein phosphatase with EF hand calcium-binding domain 1)
- Polr2a (polymerase (RNA) II (DNA directed) polypeptide A)
- H1f2 (H1.2 linker histone, cluster member)
- Ecel1 (endothelin converting enzyme-like 1)
- Flcn (folliculin)
- Limd2 (LIM domain containing 2)
- Sdc3 (syndecan 3)
- Aldh1a3 (aldehyde dehydrogenase family 1, subfamily A3)
- Lgals3 (lectin, galactose binding, soluble 3)
- Gnl3 (guanine nucleotide binding protein nucleolar 3)
- Gmip (Gem-interacting protein)
- Gas7 (growth arrest specific 7)
- Pus10 (pseudouridylate synthase 10)
- Tmem150a (transmembrane protein 150A)
- Nvl (nuclear VCP-like)
- Dlg4 (discs large MAGUK scaffold protein 4)
- Daam1 (dishevelled associated activator of morphogenesis 1)
- Nit1 (nitrilase 1)
- Btbd6 (BTB domain containing 6)
- Rasd2 (RASD family, member 2)
- Psen1 (presenilin 1)
- Cic (capicua transcriptional repressor)
- Bhlhe41 (basic helix-loop-helix family, member e41)
- Zc3h12a (zinc finger CCCH type containing 12A)
- Capns2 (calpain, small subunit 2)
- Cdkn1a (cyclin dependent kinase inhibitor 1A)
- Atxn10 (ataxin 10)
- Efl1 (elongation factor like GTPase 1)
- Tcf7l2 (transcription factor 7 like 2, T cell specific, HMG box)
- Ahnak2 (AHNAK nucleoprotein 2)
- Large1 (LARGE xylosyl- and glucuronyltransferase 1)
- Cebpa (CCAAT/enhancer binding protein alpha)
- Itpka (inositol 1,4,5-trisphosphate 3-kinase A)

Down-regulated or lower (425):
2900026A02Rik, Abcb9, Abcc3, Abcd2, Abcg2, Abhd12, Acadl, Acot11, Actn3, Acy3, Adra1d, Afap1l2, Agpat4, Ahcy, Ahi1, Aif1, Ak3, Alad, Aldh1b1, Aldh1l1, Aldh3b1, Aldh7a1, Aldh9a1, Alg9, Amigo1,
Ankrd24, Ano10, Apcdd1, Aplp1, Aplp2, APOBEC3H, Arhgap28, Armcx4, Armcx6, Arrb1, Arrb2, Arrdc4, Asb13, Asb2, Aurkaip1, B3glct, B4gat1, Baalc, Bach2, Bbs9, Bcan, Bcl2l10, Bdh2, Best1, Bfsp1,
Borcs5, C1qtnf2, C1rl, Ca11, Ca13, Camkk1, Casp3, Castor2, Cbr1, Cby1, Ccdc149, Ccdc158, Ccdc3, Ccdc39, Cd1d1, Cd38, Cda, Cdo1, Cend1, Cep112, Cfap410, Chpt1, Chst10, Chst15, Clip3,
Cln8, Cmbl, Col24a1, Cpne3, Creg1, Crlf1, Csdc2, Csrp2, Ctbs, Ctf1, Cthrc1, Ctsf, Cyp39a1, Daam2, Dab2, Dipk1a, Dkk1, Dkk2, Dnaaf3, Dnai2, Dnase2a, Dnpep, Dock6, Dpep1, Dpy19l3,
Drp2, Dtd1, Dusp6, Dync2li1, Ecm2, Ecscr, Eda, Eefsec, Eeig2, Efna4, Efnb1, Ehd3, Ehhadh, Enpp1, Enpp4, Ephb6, Ermp1, Ero1b, Errfi1, Etfbkmt, Ethe1, Etv1, Fabp5, Fads1, Fam234b,
Fam3c, Fap, Fbxl16, Fbxo2, Fbxo32, Fbxo44, Fkbp1b, Flywch2, Fnbp1l, Fndc4, Frem1, Frzb, Fsd1, Fsd1l, Fut4, Fxn, Galns, Galnt4, Gcdh, Gde1, Ggh, Ggt7, Ggta1, Galt, Gipc3, Glrx,
Gm2a, Gmds, Gnaz, Gngt2, Gpc2, Gpsm1, Gsap, Gsdmd, Gsdme, Gstk1, Gypc, Hadh, Hagh, Has2, Hdac6, Hddc3, Hexb, Hfe, Hibch, Hmox2, Hoga1, Hsd17b11, Hsf4, Hsp90b1, Hsph1,
Ica1, Id4, Ier3, Ifngr1, Ift57, Iglon5, Igsf3, Il15, Il18, Il1rl1, Il27ra, Immp2l, Inava, Inpp1, Irs2, Itpkb, Ivd, Jam3, Kcnn1, Khdrbs3, KIAA1614, Kif3a, Kif7, Kifap3, Krabd3,
L3hypdh, Lacc1, Ldhb, Ldoc1, Lgmn, Lhpp, Lrch2, Lrp11, Lrrc36, Lurap1, Lxn, Mab21l2, Mageh1, Bap1, Mamdc2, Manba, Mansc1, Map3k13, Marcksl1, Marveld1, Mcub, Mcur1, Meis3, Metrn, Mfsd12,
Mgp, Mgst2, Miga1, Mocs2, Mpnd, Mpzl1, Mtarc2, Myorg, Naalad2, Net1, Nme4, Nnt, Nostrin, Nphp1, Npr3, Nsg2, Ntn3, Nudt4, Oaf, Olfml2b, Ophn1, Oscp1, Oxct1, Pafah1b3, Paip2b,
Palm, Paqr7, Pcbp3, Pcnx4, Pde4b, Pde8b, Pdgfra, Pdia6, Pdlim4, Pex11a, Pgap1, Phactr2, Phf19, Pigs, Pik3cd, Pim3, Pkig, Plcd1, Plekha6, Plppr2, Plscr4, Plxnb1, Pms1, Pnma8b, Podnl1,
Podxl2, Ppfia3, Ppm1m, Ppp1r13b, Prag1, Prg4, Prkd1, Prrx2, Prxl2a, Prxl2b, Ptgis, Pxdn, Pmp22, Qdpr, Qpct, Rab3d, Rab4a, Rabggta, Rbp1, Rdh11, Rdh12, Rell1, Retsat, Rfng, Rgl3,
Rhebl1, Rida, Rmdn1, RNASET2, Rnf122, Rnf144b, Rnf157, Rnpepl1, Rp9, Rsph1, Rsph9, Rtl6, Rtn2, Rusc1, S1pr1, S1pr2, Samd10, Sccpdh, Scn2a, Scn9a, Scpep1, Sema4b, Sema6c, SERF1B, Sfrp4,
Sft2d2, Spp1, Sh2d3c, Sh3bp4, Shroom1, Siae, Sike1, Slc18b1, Slc25a27, Slc27a1, Slc29a1, Slc2a12, Slc2a6, Slc35b4, Slc49a3, Slc49a4, Slc4a8, Slc6a17, Slc7a7, Slit2, Smc5, Smpd1, Smpdl3a, Smpdl3b, Smtn,
Snrnp25, Sord, Sp7, Spmip4, Spon2, Spry2, Sqor, St6galnac4, Stk31, Stx1b, Stx6, Suox, Syne2, Sytl2, Tars3, Tcerg1l, Tcf24, Tcim, Tcp11l1, Tdrkh, Tead2, Tfdp2, Tgfb1i1, Tgfbr1, Thbs2,
Tlr1, Tm7sf3, Tmem119, Tmem132a, Tmem141, Tmem176a, Tmem176b, Tmem177, Tmem231, Tmem35a, Tmem44, Tmem62, Tmem86a, Tmem9, Tmem98, Tnfaip8, Tnfsf12, Tnfsf13b, Tram1l1, Trpt1, Trpv2, Tspan12, Tst, Ttl, Tuba1a,
Tuft1, Twf2, Txndc16, Uaca, Ubald2, Ube2d1, Ubxn11, Ucp3, Unc93b1, Vezt, Vps37d, Wasf3, Wwp1, Xrcc5, Yif1b, Zdhhc16, Zfp239, Zfp287, Zfp422, Zfp618, Zfp786, ZNF189, ZNF23, ZNF660

Study: GSE199660
